# RFWD3

Organism: Homo sapiens
Source: Harmonizome dataset CM4AI KOLF21J CRISPRi Gene Perturbation Atlas
Set type: gene perturbation
Association: gene-gene perturbation associations by differential expression of gene A following perturbation of gene B
Measurement: gene expression by RNA-seq

ring finger and WD repeat domain 3.  (NCBI Entrez Gene Database, 55159)

Increased expression (230):
DDX47, C1orf52, PAICS, GIP, HPCAL4, SCN2A, SERPINA11, RAI2, BTN1A1, CD14, SPINK6, ZFP57, NPAP1, SLC6A2, PCOLCE, ERAS, ECT2L, HBA2, TAS2R5, KLHL34, GJA4, COL7A1, LURAP1L, NYAP2, PARP9,
EPPIN, SLC35G6, MBLAC1, FAM221B, ZNF792, ADAMTSL2, C1orf141, TDRD1, SHISA7, LCN15, DAAM2, B3GNT8, IL2RB, CAPS, SERF1A, TRIM73, KRT20, OR10A2, SLC25A48, NME5, UCP3, MBD3L3, ADAM33, OLIG1, SIGLEC1,
OPRL1, MYOM3, PTGS2, LOC390937, LOC124900192, GPAT3, SLC7A13, GIPC3, OTOA, MCHR1, LTB4R2, C2orf72, ADPRHL1, VGLL2, MYH3, ZNF225, MYORG, DERPC, SAXO5, THSD8, KIF1C-AS1, LOC124906010, LHFPL7, LY6L, STPG3,
MAJIN, TENT5D, RNF227, EOLA1, DUSP2, ELOVL6, SPRR2F, DESI2, RUNX3, RSPH14, TPTE, TLR7, ATP12A, CLDN5, MAP1LC3C, SLC35D3, ACTL10, TMEM229B, LECT2, C19orf47, MYZAP, ANO3, ACSL5, KCND3, HTR3B,
CLEC6A, NDP, CCDC42, CNGA4, STARD6, PPME1, OR2A5, RSAD2, TMED5, ARG1, C2CD4D, TMEM139, SHISA8, IFITM5, MUC16, KCNN4, IL18, P2RX6, GOLGA6A, WFDC6, MRPS18A, RFX4, MRLN, LCT, BTNL2,
CYP2C18, CXCR4, ANKRD65, ANKRD63, TBC1D15, DUOX2, GTF2A1L, KLK5, PDHB, GPR146, KLHDC1, PCDH20, CCDC70, PLA2G3, PATL2, DRC7, CCDC170, ART1, ITGAX, CITED1, POU4F1, C1orf105, SLCO2B1, CEL, ZC3H12D,
CD200R1, COL9A2, OR14J1, INCA1, SOS2, CSF1R, HPCA, CHST5, GFI1B, ATG4A, CACNG3, SHISA3, ANXA2, PPP1R3G, TGM1, ACAN, HTR4, FCAR, SYTL4, SULT1C2, ICAM2, ZNF488, HMX2, CHRNB3, TNFSF4,
CHRNA10, GAD2, TECTA, EMCN, MIXL1, NKD2, SYTL5, FGF18, CHRM4, SLC24A4, C9orf57, KRT17, JPH2, FUT6, TBPL2, ZNF471, APOD, HTR2A, INSC, TMC8, CCDC159, CHRM1, PRSS57, ARRDC2, UBE2L3,
KCNQ5, ALDH8A1, CFAP299, ZNF251, TTL, PDE2A, METTL5, SYDE2, IP6K2, MED16, GP6, SLC27A4, CDA, AKT1, MRPL14, ACTC1, AKAP9, CHCHD2, RCC2, FANCI, PPP1R13B, COPZ1, RNF14, PCGF3, MBLAC2,
GRM7, CBX3, GTSE1, DNAH17, OSCP1

Decreased expression (98):
- ATAD3C (ATPase family AAA domain containing 3C)
- SPATA6 (spermatogenesis associated 6)
- C3 (complement C3)
- TMT1A (thiol methyltransferase 1A)
- PITPNM2 (phosphatidylinositol transfer protein membrane associated 2)
- RHEB (Ras homolog, mTORC1 binding)
- CCDC85A (coiled-coil domain containing 85A)
- DNAJB2 (DnaJ heat shock protein family (Hsp40) member B2)
- FAM184A (family with sequence similarity 184 member A)
- ARHGEF25 (Rho guanine nucleotide exchange factor 25)
- VWA2 (von Willebrand factor A domain containing 2)
- MRC2 (mannose receptor C-type 2)
- CLUL1 (clusterin like 1)
- C11orf65 (chromosome 11 open reading frame 65)
- EPHA8 (EPH receptor A8)
- H4C5 (H4 clustered histone 5)
- CEP170B (centrosomal protein 170B)
- PACRG (parkin coregulated)
- KCTD16 (potassium channel tetramerization domain containing 16)
- DNAL1 (dynein axonemal light chain 1)
- GPSM1 (G protein signaling modulator 1)
- CTNND2 (catenin delta 2)
- FOXB1 (forkhead box B1)
- TRMT10C (tRNA methyltransferase 10C, mitochondrial RNase P subunit)
- BCHE (butyrylcholinesterase)
- ANGPT1 (angiopoietin 1)
- DENND6B (DENN domain containing 6B)
- SPAAR (small regulatory polypeptide of amino acid response)
- GARIN2 (golgi associated RAB2 interactor family member 2)
- BCO2 (beta-carotene oxygenase 2)
- SFXN3 (sideroflexin 3)
- CYP2C8 (cytochrome P450 family 2 subfamily C member 8)
- RERG (RAS like estrogen regulated growth inhibitor)
- CPNE5 (copine 5)
- UPK3A (uroplakin 3A)
- JOSD2 (Josephin domain containing 2)
- TXLNB (taxilin beta)
- RENBP (renin binding protein)
- ALG1L2 (ALG1 chitobiosyldiphosphodolichol beta-mannosyltransferase like 2)
- SEZ6 (seizure related 6 homolog)
- MUC1 (mucin 1, cell surface associated)
- LGR6 (leucine rich repeat containing G protein-coupled receptor 6)
- NPB (neuropeptide B)
- WAS (WASP actin nucleation promoting factor)
- LAMP2 (lysosome associated membrane protein 2)
- CYP4Z1 (cytochrome P450 family 4 subfamily Z member 1)
- INHA (inhibin subunit alpha)
- ZNF540 (zinc finger protein 540)
- DGCR6 (DiGeorge syndrome critical region gene 6)
- EFCAB6 (EF-hand calcium binding domain 6)
- FBLL1 (fibrillarin like rRNA 2'-O-methyltransferase 1)
- MAPK15 (mitogen-activated protein kinase 15)
- TRIM58 (tripartite motif containing 58)
- PLA2G4A (phospholipase A2 group IVA)
- CCDC175 (coiled-coil domain containing 175)
- GRM1 (glutamate metabotropic receptor 1)
- NLRP1 (NLR family pyrin domain containing 1)
- POPDC3 (popeye domain cAMP effector 3)
- SIAE (sialic acid acetylesterase)
- FLNC (filamin C)
- BEAN1 (brain expressed associated with NEDD4 1)
- ZNF404 (zinc finger protein 404)
- ALKAL2 (ALK and LTK ligand 2)
- CHCHD10 (coiled-coil-helix-coiled-coil-helix domain containing 10)
- SRRM2 (serine/arginine repetitive matrix 2)
- OIP5 (Opa interacting protein 5)
- RAB23 (RAB23, member RAS oncogene family)
- CUZD1 (CUB and zona pellucida like domains 1)
- RIMOC1 (RAB7A interacting MON1-CCZ1 complex subunit 1)
- ARHGEF11 (Rho guanine nucleotide exchange factor 11)
- MYLK3 (myosin light chain kinase 3)
- NOP16 (NOP16 nucleolar protein)
- MAF (MAF bZIP transcription factor)
- ZNF416 (zinc finger protein 416)
- NSA2 (NSA2 ribosome biogenesis factor)
- PIGO (phosphatidylinositol glycan anchor biosynthesis class O)
- MGAT1 (alpha-1,3-mannosyl-glycoprotein 2-beta-N-acetylglucosaminyltransferase)
- PABIR2 (PABIR family member 2)
- RTN1 (reticulon 1)
- GBGT1 (globoside alpha-1,3-N-acetylgalactosaminyltransferase 1 (FORS blood group))
- SNORC (secondary ossification center associated regulator of chondrocyte maturation)
- TRMT5 (tRNA methyltransferase 5)
- MORC2 (MORC family CW-type zinc finger 2)
- EIF5A (eukaryotic translation initiation factor 5A)
- RPS17 (ribosomal protein S17)
- ZNF442 (zinc finger protein 442)
- TMEM150A (transmembrane protein 150A)
- AMDHD2 (amidohydrolase domain containing 2)
- MPG (N-methylpurine DNA glycosylase)
- SLC2A4 (solute carrier family 2 member 4)
- MON1A (MON1 vesicular trafficking associated A)
- TMEM248 (transmembrane protein 248)
- TRIB1 (tribbles pseudokinase 1)
- SEPTIN4 (septin 4)
- FHIP2A (FHF complex subunit HOOK interacting protein 2A)
- EXOSC3 (exosome component 3)
- ZCWPW2 (zinc finger CW-type and PWWP domain containing 2)
- SEC23B (SEC23 homolog B, COPII component)
